CPC008 MCF7 6H-ncgc00182357-01-10.0
Homo sapiens, Enrichr library LINCS L1000 Chem Pert

Set type: genes differentially expressed after treatment with a drug or compound
Resource: https://clue.io/

Up-regulated or higher (26):
CASP10, NPRL3, BCR, FBXO11, FAM107A, ABCC8, IGHM, PTK2B, CASP1, ALDOB, AMZ2, RAB11FIP2, ADCY2, CDX1, EPHA3, CLDN7, BBX, ATP2A3, GLUL, ABCA5, BCLAF1, ANK1, HSPH1, MELK, GNAQ,
CELF2

Down-regulated or lower (32):
ADCY9, ADRA2B, APBA1, ARHGEF18, ARIH2, BTF3P11, BZW1, CALM1, CAMKV, CAMLG, CCT8L2, CCZ1, CELSR1, CLBA1, COG7, COPS7B, CRB1, HBS1L, IDH3A, ITCH, KIAA0509, NAV2, NHLRC2, OGFOD3, P2RY14,
P2RY2, PLSCR1, RPIA, SATB1, SLC29A1, TRIB3, ZSCAN2
